CRCGN017_MCF10A.WT.HP_24H:G14
Homo sapiens, Harmonizome dataset Carcinogenome Chemical Perturbation Carcinogenicity Signatures

tanespimycin 3.33 um perturbation at 24 h in MCF10A.WT.HP (Carcinogenome)

Set type: small molecule perturbation
Association: gene-small molecule perturbation associations by differential expression of gene following small molecule perturbation
Measurement: gene expression by L1000 assay

Increased expression (1000):
NUCB2, FOXO4, CNRIP1, NANOS3, HBA1, HMOX1, P4HA2, PROS1, LRP10, ABHD4, AGR2, PRSS23, PIK3R3, TM9SF3, PRCP, MCOLN1, HBB, NLRP4, NUDT9, TMEM59, GOLGB1, LPGAT1, TRAK2, CALCOCO1, CASP7,
CCDC92, ATP6AP1, PTPN6, BAG6, GABARAP, MAP7, SQSTM1, DNAJB2, WHRN, PTOV1, TCF15, FBXW4, VPS39, SYF2, ECH1, GNAI1, ULK1, VAT1, TM9SF2, SKIC2, S100A4, MTCH1, ARID4B, ERBB3, IGFALS,
NCK2, SNX6, SETD1A, WIF1, OS9, HDLBP, ATG2A, HSPA1A, SARAF, RGL2, ATP9A, IGF2R, TEAD3, PDXDC1, VPS11, BAZ2B, TMUB2, SCCPDH, CTSA, ZNF384, CLTC, CALCOCO2, NR3C1, KDM5A, CTSF,
ST13, USP9X, MBTPS1, CEBPA, CTDSP2, CALU, TIMP2, YPEL5, GAA, SATB1, PNRC1, ORAI3, NUP133, PHLPP1, PUM1, PLEKHM2, IST1, YTHDC1, RCE1, ST6GALNAC2, SMARCC2, MXD4, CMTR1, GCC2, SIRT2,
VPS52, TRIP12, RETREG3, NUMA1, ADGRD2, HOXA5, FUZ, NOX5, TBC1D15, PNPLA2, PDCD4, BSDC1, APOL2, CUL7, ESYT1, ASXL2, PHF1, STXBP2, HSPB8, MAN2B2, TBC1D3G, DDB1, UBA7, MYL6B, ADI1,
HSPA1B, SERINC1, MAP1LC3B, GTF3C3, CLN3, PHF21A, PIGT, FCGRT, LAMP2, ROPN1B, DENND2D, CCNB2, BAZ2A, FAT1, ARFIP2, HMG20B, GFPT1, SPSB3, ZNF646, VPS35L, MED23, HSPA8, ZNF76, CCS, KLHL21,
UBE2H, TNRC6B, PINK1, HDAC5, ZDHHC7, HMX1, UBE4B, RRAGC, ARAP1, CNPY4, ACTMAP, GRN, SRP14, KLHDC10, FABP2, ELAVL3, VAV3, HELZ, FKBP6, GABARAPL1, RNF103, FURIN, TSPYL2, SLC2A10, DNAJB1,
NISCH, PBXIP1, CNPY3, BBC3, PLXND1, RING1, DHX40, DDX42, SF3B2, MYL6, DYNLT3, INPPL1, USP48, ZNF446, FBRS, PLCD1, DECR1, CDIPT, LRPAP1, SETD5, AP1G1, PRAF2, PERP, TERF2IP, CCDC28A,
ALX1, ABCA5, HERC1, SMAD3, ATG2B, GNAI2, PHIP, SYNRG, CCNG1, BEST1, NGFR, SUN2, MAGED1, SPAG7, NNT, BLOC1S1, TAB2, CEL, OSBPL9, R3HDM2, DNAJB4, GIGYF2, UNC50, CTSV, MAGED2,
RAB5B, PRSS8, HMGCL, ATF7IP2, CASP9, NUPR1, ZNF212, SLC35E2B, FBXO7, ACAP1, NPC1, TRIOBP, HP1BP3, APBB1, FXR1, UBQLN2, GPR143, INPP1, ZSWIM8, COPG1, APOL1, NPIPB5, NCSTN, ERCC3, LMBR1L,
EXOC3, SEC31A, TMBIM6, SH3BP5, COPB1, NBR1, WBP1L, ANKMY2, DAPK2, ITFG1, ZMIZ1, MKLN1, KLK1, FAM110D, TBC1D19, TMEM94, HECTD4, BANP, PRPF8, TCF25, STAT5B, AGBL5, MBNL2, PTCRA, GRHL2,
KCNK1, NRDC, SAP130, ACAD10, ASPM, COQ8A, ARID1A, OPRPN, NAGK, LMBRD1, NEK9, UFM1, TRIM62, SHC2, RBM5, IQCC, LRRC41, CSNK2B, KDM5B, HHAT, PAIP2B, RCN1, SFTPA2, CDPF1, CLSTN1,
MARK4, SPG7, APOD, MINPP1, CLSTN3, RABEP2, RAB1B, REPIN1, KIAA0232, NOP53, MYOG, OGA, DDOST, LMF2, SEMA6C, CDK5RAP3, PIP5K1C, SEC24B, ARID5A, LNX1, DOCK1, APH1B, GPATCH3, NCOA1, ATG14,
GTF2I, ITM2B, TMEM254, STAT2, TBC1D10C, CNOT1, POF1B, ATG9A, RPS27L, MBD5, MAN2A2, WDTC1, BCORL1, FAM53C, CYP2A13, DVL3, WDR83OS, SERINC3, COL2A1, PI4KB, CYP4F12, RAP1GAP, LOC114841035, FAM114A1, NOTCH1,
ARVCF, GAK, BPTF, HS1BP3, CSP2, GOLPH3L, DHRS3, TMED10, CYTH2, COL15A1, CHIC2, STAT6, ZNF292, FDXR, TBX3, IL2RB, MMAB, VPS26A, ARHGAP17, MYO5A, GDPD5, CXXC1, DDB2, WIPI1, KLHL24,
TULP4, TOP2A, PPT2, BNIP3L, ABCA8, CDKN1B, PDK2, WIPF2, PILRB, SNAPC2, H3-3A, BORCS6, BAHCC1, IFT20, TCTN1, MCOLN3, RFX7, ZNF358, ROM1, CYB5R1, DXO, MAN2B1, ARID5B, NDEL1, CHD4,
TSKU, YIPF3, KDM2A, KEAP1, ZC3H11B, LONP2, MLLT11, LOC128125814, PIGV, MAPK13, QPRT, MAGEA8, PNKP, HDAC7, EXD2, PIK3C3, SASH1, NEK7, NDUFB4, TAX1BP1, HEXA, AFTPH, ATG13, NOTCH2NLB, GALNS,
SMR3B, MYLK, FZD7, RSRP1, SOX10, CLCN7, CHPF2, CYP11B2, PLA2G15, HOXB3, FBLN2, LY6D, RALGDS, USP8, QTMAN, TSC1, EDEM1, ZNRF2, MAP2K5, DENND4C, ELSPBP1, PKIG, ACOX3, IBSP, WDR6,
UFC1, TTC17, EFEMP2, PCM1, HADHB, SUOX, PIGQ, BBX, GFER, IFT81, ZNF536, TNKS2, ASB9, UBXN6, PLOD1, NFKBIL1, COX7A1, OSER1, TSPAN31, MFSD6, CHMP2A, BRD2, HDAC1, RBM23, HLA-DMA,
USO1, GJC2, MBNL3, EMID1, DDR2, TSG101, PSG2, ABCC5, CAPN6, TRAM2, LAMP1, SFXN3, NCOA6, HEXB, NPY1R, SACM1L, DAB2, LRCH4, SLC38A2, AP5Z1, CANT1, USP11, ZNF862, PTPN13, KIAA0513,
IGF1R, TUG1, KIFC3, ODAM, ELF5, PHF8, JAM3, CACFD1, DCTN2, TBC1D2B, ARL6IP1, EGLN2, ARL4D, NAV2, DKKL1, CLCN3, MFGE8, DYNLRB1, PLXNB2, FA2H, IRS1, REPS2, VPS9D1, GOLGA4, OFD1,
COPZ1, DYNC1H1, PPFIBP2, IP6K2, UBE2C, NBAS, FXR2, PPL, TPPP, SIPA1, ARMCX3, ARHGEF17, FMR1, TP53TG5, GLB1, RPRD2, MED13, KLHDC2, SYNE2, SYNM, CCDC9, AKAP17A, MAP4, VPS4B, TMEM214,
WDR48, OSBPL2, HERPUD1, SLIT2, NYNRIN, EGFL7, GNS, LMF1, PSPC1, PRKAR1A, ENGASE, DCTN1, HECTD3, IQSEC1, BSCL2, LRRC1, HEXIM1, SHTN1, HSPA4L, PDLIM1, GBA1, ENTPD2, RHOQ, ING4, ERCC5,
SMIM29, FAM193A, KIF2C, EIF2AK1, HSPA2, GNL1, SECISBP2L, GREB1L, PTP4A3, LLGL2, UBE2L6, MSL1, MYO1D, MIA, SKIC3, KCTD7, GSE1, STX8, TCN1, ATP6V1A, VIPAS39, P3H1, INTS3, GPX4, MVP,
PACSIN1, SERPINB4, UBL3, FAXDC2, ATP6V1E1, WAPL, SRP54, MYO7A, CALHM2, ERN2, ADAM10, PRKCSH, CREBBP, STX16, LETMD1, WDFY3, EFCAB14, SF3B1, PIWIL1, ARHGEF10L, VPS45, CADM1, PJA2, RBM15, UBXN7,
DUX4, ZFC3H1, KLHL25, TP53BP1, HGSNAT, PPM1H, LGALS7B, COBL, DYRK1B, HS3ST3A1, TRAM1, SNAP23, TFG, ZNF165, INSR, SPG11, RAB17, ZNF175, COL1A2, TTC28, TRAF6, MATN2, TSPAN13, SEC31B, CYB5R3,
CTSL, PSMD4, SIK2, ARFGAP1, PEAK1, FIG4, EIF4B, ZNF451, ARHGEF12, STX12, TMEM212, ABCB4, USP47, NUCB1, UBXN1, DNASE2, NIPBL, NADSYN1, SLC12A7, SMIM40, DCAF8, HSP90B1, PSEN1, MSX1, COL18A1,
ZNF638, LAPTM4A, GATA3, ARIH1, SH3BP4, MPPE1, LOC124904942, NPC2, EVL, ZMYM2, MUC7, ROCK1, MEOX1, MARF1, SETD2, WFDC2, ACD, CUL4B, HSPH1, CCDC186, ZC2HC1C, CDKN2B, HCFC2, PLA1A, SMG5,
GABARAPL2, AP1G2, CGB8, CIB2, RAPGEF2, CIRSR, IFT46, DCAF6, TSPAN6, TMEM50A, RAB13, ATP2C1, HTN1, EPPIN, NCAPD2, WIPI2, RGPD8, SLC16A4, CREG1, B4GAT1, GHR, ILK, FAM13B, ITPR2, HMBOX1,
MKRN1, ITM2C, ARCN1, IGBP1, PABPC1, MORF4L1, CHD8, PGAP6, STAG2, KRIT1, BRD8, WDR26, PDIA3, PCBP3, CCDC7, DDR1, POLD4, SERPINB3, EGF, BBS1, ANKZF1, TCHH, RND3, CUTA, MGST3,
SPATS2, BTN3A1, MISP, HOXC6, PPP1R11, HIVEP2, CYP24A1, HTR6, CLU, EIF2AK3, NHLH1, GOLPH3, GSTZ1, DLG5, EP300, LZTR1, CDKN2D, NEIL1, TFAP2C, AKR1D1, HCFC1, HOXA1, RHBDF1, EMC3, PLA2G6,
DPF2, GOLGA3, RANBP10, HECA, CYB5R2, MAP3K4, ITGAV, ARHGAP33, RBL2, PRRG1, EIF3L, MNX1, GLG1, OXTR, POGZ, PI4KA, ECE1, LHPP, CTF1, PIK3C2B, CRYAB, BECN1, ABTB2, MAPK8IP3, RPL37,
TNS2, RAB3IL1, TMED3, CTNNA1, LDHC, WDR59, ASXL1, MYL10, CLDN15, ERP29, SNW1, HERC2, ZFTA, CCPG1, IFI6, ERO1B, TMEM260, DYNC1LI2, FASLG, C6orf89, DAAM1, KTN1, MYO6, CHST12, FHL2,
RGPD2, MMUT, PRKRIP1, SUPT5H, ABCB6, SULT1A2, PLD2, MMADHC, HSD17B14, CGGBP1, VPS13C, MICALL2, ADAMTS5, XPC, ADGRG2, TRPC4AP, ADAM7, APPL2, RAB11FIP5, ITPRID2, VPS8, CELF3, ARMCX6, ZNF444, CDKN2C,
PLPPR2, FABP3, EYA1, OSBP, PLEKHF1, HSBP1, RRAGD, SETD1B, MED13L, FAM8A1, SLC35A3, BTN2A2, SLC50A1, CDC25B, CTDP1, SEC24A, TRAFD1, GIT1, ERBB2, DPY19L4, COL1A1, ITIH5, SCPEP1, LIMS2, PHF3,
FAM3A, YIPF1, EPHB4, RLF, PLEKHS1, BLVRA, IRF6, ELAPOR1, DNAH7, UFL1, CEMIP2, MON2, APOBEC3C, KCNK10, CLIP1, VWA5A, YIPF2, LGR4, UBR2, PTN, DHRS7, PRPSAP1, KAT5, CDKN1C, SEC13,
RETREG2, TSC2, UBE2Q1, SKAP2, BCAS1, RYR1, SRD5A2, SECTM1, DYSF, SC5D, FAM174B, DAZAP2, TCF7, EPS8, SLC10A1, CLK3, ACSF2, ADD1, SLC44A1, COG4, CNPY2, CD7, SDK2, PIGG, TCIM,
PPM1D, TMEM106C, FAM117A, MTUS1, BAD, BLTP3B, UBE4A, STX5, CIC, CKAP5, MADD, ZCCHC24, ARL8B, CTDSP1, TTC3, RB1CC1, OAZ2, UPK1B, PGM3, WIPF1, RIC8B, MYLIP, INSL4, CATSPER2, HBP1,
JMJD6, UPK3B, TMEM135, TMED1, GLI3, TENT5A, PIK3C2G, CYFIP2, SHFL, CES3, TBKBP1, ELOF1, DBNDD1, PLD3, STXBP1, GPBP1L1, LMAN2L, KEL, PAK4, KMT2A, SUPT6H, PCBD1, ABCB9, RXRB, SIL1,
VPS13D, BRAF, GAREM1, ABCB7, ZNF286A, KIFAP3, IKZF5, QARS1, RPL38, RMND5A, HMGN3, TMEM45A, ADCY6, TCF12, ATXN2, NCALD, KIDINS220, SOX4, SLC22A1, PXDC1, NEDD4L, F7, CRELD1, ARID4A, ADNP2

Decreased expression (1000):
C1QBP, CYCS, MYC, FABP5, TNIP1, CDC45, RUVBL1, TSEN2, TUBA4A, TRAP1, TMEM109, PFN1, PCNA, RPIA, POLE2, RRS1, PDSS1, PSMG1, NOP16, EBNA1BP2, MRTO4, CCDC86, ISOC1, ELOVL6, NXT1,
MRPL12, CISD1, NME1, MSN, POLR1G, SLC25A32, PWP2, SLC35F2, TARBP1, TXNDC9, ENTR1, NUP93, FXN, MYBL2, ENOPH1, SLC5A6, MCM3, BCS1L, PUS1, EEF1E1, BYSL, PUS7, CCND3, MSTO1, MTFR1,
FAM216A, PYDC1, NPM3, AK8, MCM6, MYCBP, MAK16, MT2A, IPO4, NLE1, WDR12, ADRB2, SPRY4, GINS2, LOC128966622, CFAP298, PAM16, COA4, PPRC1, POLE3, EXOSC5, MRPL15, RIOX1, CCT5, NT5DC2,
MCAT, GART, SRMS, IFRD2, MT1X, NUP85, AARSD1, DCTPP1, TK1, RPP40, UCHL5, RXYLT1, DSCC1, PRMT3, PAK1IP1, TIPIN, NPDC1, SURF2, ACOT9, WDR3, POLR2K, TRIP13, PYCR3, PUM3, TIMM9,
S100A8, PMM2, TIMM23, FEN1, FASTKD3, NTAQ1, FKBP1C, CENPX, MCM10, SIGMAR1, MTPAP, IER3, LBHD1, RABEPK, PMS1, AIMP2, HMOX2, MRPL4, WDR43, DPH2, MAPKAPK3, HDHD5, BOP1, FAAP100, C2CD5,
SPPL2A, EZH2, NOP56, FJX1, GINS1, NFIL3, ASB13, EREG, ACOD1, TIMM8A, DTL, WDR77, PFAS, OXLD1, NDUFAF4, MRPL35, AK4, EIF2B3, MRPS17, ADISSP, SEH1L, GINS4, MTERF3, PAICS, HEMK2,
G3BP1, GFOD1, CAAP1, ZBTB24, HAUS7, MRPL16, NDUFB6, DKC1, DDIT4, OGFOD1, UBIAD1, FTSJ1, ABCE1, PLEKHJ1, RRP9, POLR1E, PSME3, CD320, MKKS, UPP1, PRR7, DNMT1, RSU1, RRP1B, TEAD4,
MRPL58, FOSL1, WDR74, EGR1, CDC6, ARHGDIA, WDR4, PPA1, THUMPD2, LCMT2, DCK, CLN6, RRP7A, EEF2KMT, SDHAF3, DNM1, MRPS2, DHODH, TFB2M, MRPL39, TMEM177, PYCR1, DUSP4, AGMAT, URB2,
ZNF593, RRP15, RIOX2, PRPF4, NOLC1, GCSH, BRIX1, TRAPPC4, COA7, COTL1, DHX35, CDCA4, GLRX2, DDX56, EXOSC2, NCLN, DNPH1, TRIB3, LSM6, TMEM126B, ISG20L2, ADSL, TIMM17A, PSMC3IP, GRPEL1,
GEMIN6, CETN3, POLR3K, DSN1, MAT2A, DHFR, GMNN, BID, NAMPT, CLPP, TUBGCP5, DGKH, LSM7, NDC1, CRLF3, WDR18, AK6, TLCD3A, GNL3, PGAM4, TTI1, IMP4, PSTPIP2, AGPAT5, RMI1,
MPHOSPH6, FLAD1, UMPS, NPR2, NUP42, EMC6, RIDA, TMX2, TBCCD1, TRIM14, PALB2, PLGRKT, PA2G4, ZNHIT2, GAR1, MRPS7, KYAT1, ECI1, TRMT61B, MIS18A, SPOUT1, POLRMT, ETV1, PPY, PAGR1,
CSTA, JMJD4, RPUSD2, CUTC, SLC37A4, NARS2, PREB, MCM4, SMYD5, TWNK, CNTFR, AK2, ERCC6L, TTC4, UBE2G2, MAPKAPK5, TMEM120B, NAA15, OIP5, TFRC, NAT10, MRPL3, COASY, VRK1, PDCD10,
DUS4L, NIP7, MTHFD1, POLD1, MCMBP, DUSP6, PFDN2, POLR2D, RFC4, EIF2S1, RFC3, WDHD1, STOML2, GEMIN4, INTS12, ITPA, MED22, ABCF2, VCPKMT, HGH1, NHP2, GTPBP3, ALDH1B1, FGFBP1, CBR1,
MAD2L1, ANAPC10, SLC2A6, TMEM160, VBP1, LMNB1, ACY1, GEMIN2, DCTD, PNO1, SNRPD2, SLC1A3, TRMT11, ATP5MC1, NOL11, PHLDA2, PNPO, IGFBP7, PSRC1, DDX19A, FOS, UCK2, CDK5R1, MSMO1, POLG2,
OSGEP, TAF1A, CEBPD, FARSA, TFB1M, METTL2A, TOMM40, NUP54, CAPN15, GTPBP4, METTL1, TEFM, STAC, PALS2, TOE1, RFTN1, SUMF2, PYGL, EMP1, POLR2H, SLC25A16, TIMM8B, NAA10, PAFAH1B3, AURKB,
OPA3, CDC25A, EHD4, MCL1, NME6, MRPL46, HEATR3, SRD5A1, LSM5, URB1, UQCR10, E2F5, HLA-DRB4, LBR, IL4R, ATG3, HMGA2, TTC27, TMA16, FBXL6, GPD1L, KRT14, MCTS1, TRAPPC13, MAPK12,
SNRPA1, TIMM10, QTRT2, ARHGDIB, TSC22D3, CTPS1, MIURF, EIF4E, PARP1, GATC, CHEK1, CDK4, IER2, NFE2L3, AKAP1, ABT1, RFWD3, ACOT8, PES1, UTP6, FABP1, FBL, WASF3, ZNF23, PARP2,
LRP8, YRDC, COQ4, PPCDC, HELLS, THAP1, POGK, NOC3L, LPL, CYREN, VARS1, TUBB6, SLC25A15, LOC128966610, PSMA3, NAE1, SINHCAF, MYBBP1A, FGFR4, POLR2I, HMGN4, RWDD2B, TOR3A, MRPL34, DPM2,
ARMC8, CKLF-CMTM1, NUDT2, SLIRP, PRMT5, TAF9, TEDC2, SLC20A1, GMFB, SNRPB, ATXN7L1, RPRD1A, RESF1, ATP11B, P2RX5, F3, WWC1, ATAD3A, HNRNPAB, PPARG, AP3M2, RBL1, TRMT2A, RWDD3, JADE2,
PDF, ACTN1, PRMT1, APEH, DLAT, MLST8, COMMD8, PRR3, SNRPG, OSGEPL1, SUV39H1, TUBG1, PVR, TBL3, TOR4A, LOXL1, ITGAE, NGRN, STEAP1B, LIAS, CEP83, SHC1, CSPG5, MRM1, PRR15L,
SNRPB2, DUS1L, ZWINT, DUT, LRRC40, KRT81, KATNB1, ARMCX5, TCERG1, TNFRSF1B, BIRC3, ZNF587B, TRMU, MTAP, GPN2, SRSF7, E2F1, SMN2, ABCA3, SMYD2, RNF126, POLR1D, SRSF2, DCAF17, MRPS34,
SRRD, ACTR5, CIAPIN1, PGC, ANTKMT, RCL1, MRS2, RFC5, PTCD2, PRKX, MAP3K14, FKBP1A, ZNF274, HAT1, RRM2, SQOR, SNRNP40, EXO1, ESF1, MDN1, PFKP, POLR3G, TAF5L, ZFP36, RAD51,
DESI2, DFFB, VASP, CHAF1B, KCTD12, MT1E, TIPARP, POP7, GTF2A2, P2RY2, SCLY, SLC43A1, COG2, SDAD1, TIMM44, MTRR, COMMD10, EMG1, TAF4B, TTPAL, POLA2, ZBTB35, PAQR4, APOO, CLNS1A,
MYO19, POLR3F, LIPT1, EIPR1, LOC124900193, METTL8, UBE2N, TCL1A, CDC7, NCS1, POLR3E, NOC4L, PNMA2, TYW2, LETM1, SLC16A2, XRCC3, POMK, PRPF19, DTYMK, ASL, SNRPE, HEATR1, PHC2, CAB39,
SNX10, POP5, FERMT1, MRGBP, QTRT1, GINS3, SAE1, MRPL11, ETV5, LOC124905557, THOC7, PDXK, FANCF, BCAP29, NUP62, LIN9, TIMCC, METTL18, RPAIN, ITGA6, GNRH2, RNPS1, HPCAL1, HSD17B10, IRAK3,
CHUK, EXOSC9, ID3, NUDT6, IL1A, PUF60, DNAJA3, MECR, IRAK1, SLC52A2, GTF2E2, ACTR3B, HSPA14, PSMD5, RAD54L, EIF5, ARHGAP22, CORO2B, EXOSC8, NOL3, MRPS35, DNAJC9, DHRS11, MRPL44, NOL8,
TMEM158, MTO1, TRAF3, UTP18, ARTN, LRFN4, TTLL12, FANCE, XRCC4, ACYP1, MRM2, ETV4, CCDC51, SMYD3, SLC22A4, CSNK1G3, PITPNC1, NFX1, STAU2, PAXIP1, SFXN1, UBA5, SRSF3, NOL7, CEP72,
MOGAT2, SDHB, IMPA1, RAB5IF, MCUB, ENO1, DNAAF5, DNA2, PSMB10, MCTP1, TMX1, TNFRSF4, NOP14, XPO4, ATIC, GCHFR, DUSP7, MRPL17, IL15RA, ID1, PCDHB3, ERCC2, DBR1, AP1S1, BZW2,
RBM34, CYP27B1, JPT1, TCOF1, DDX28, ZFP36L2, SPDL1, NCKIPSD, PPP1R14B, SOCS1, MCUR1, DCLRE1B, NT5E, UNG, SDHD, NCDN, ZBTB16, CERS1, TRA2B, FANCG, RBFA, UTP14A, CORO1A, CCT6A, CENPM,
CCDC25, ZNF200, TRDMT1, SERPINE1, TMEM123, SPRY2, TMEM185B, HADH, FLVCR2, GDF3, FKBP5, EVI2B, PRR16, DMAP1, ZPR1, PCDHB11, GARS1, RAN, AFG2B, FCER2, MAP3K20, TTI2, GMFG, STEAP3, AP1AR,
CYP2R1, ACLY, DONSON, CISH, NDUFAF1, LRRC8D, MLC1, INPP4B, CAPZA1, NDUFS6, ASF1B, RASA2, SLC36A1, ZNF22, ALDOC, FANCC, UTP25, VSNL1, CINP, GPS1, TNFRSF12A, MMD, ACTL6A, DCHS2, SIRT6,
MRPS31, TMEM164, CILP, PPM1G, LAMTOR2, GADD45GIP1, PRCC, NANOG, IFT56, ZNF239, CDH4, SEPSECS, EMC8, RFC2, PSME2, TMEM70, MAP7D3, MOK, IL17RB, CA9, NAA35, MCM5, RSL1D1, MRPS18A, MEST,
ADM2, GALNT14, ANKRD40, SELENOT, NOP10, TUBA3E, ANXA7, CSF2, SH3D19, CASP3, HOPX, PSPH, DPF3, LSM4, GNB1L, CD79B, SS18L2, SSR3, DNAJC17, TDP1, NOL10, ATP5PO, CDT1, BRCA1, MRPS16,
PRMT7, CENPU, SOCS2, ASTE1, SEPHS1, LYRM1, TASOR2, PIM2, CDHR5, POGLUT1, LIF, MRPS10, RAD51AP1, RBM8A, PCYT2, YWHAH, GNL3L, NFKBIB, CEBPZ, NFKBIA, SKA1, PLAC8, NUFIP1, RHOH, SNU13,
DACT1, SERPINA2, TIMM13, EPCIP, DUSP5, ADORA2A, SFRP4, TSR1, CALML4, NOP2, GADD45B, RNF170, NCBP1, PSMA5, CSTF1, MRPL37, REXO4, IKBKE, CASP8, LINC02762, YWHAB, SLC25A10, RNASEH1, DARS2, TUSC2,
PRSS21, DDX39A, STOML1, TMEM204, DGUOK, CLPX, ATP1A3, JMJD7, MTX1, SPRED2, FASTKD4, BOLA2B, DNAAF2, IL2RA, SYPL1, COQ9, CENPS-CORT, MSH2, AQP4, ST3GAL5, SLC20A2, UQCRFS1, MRPS27, RRAD, DBF4,
COL10A1, NEFM, MXD1, EIF3J, PLAA, RECQL4, TIAM1, POLD2, TIGAR, MIIP, PTRH2, KLF2, HTD2, CDC20, OTUB2, RPL26L1, CLEC5A, ASNS, DPP6, PUDP, CSE1L, APOB, ALDH7A1, TRAF1, NEK4,
RPF1, TPK1, PUS7L, AKAP12, MMACHC, BCCIP, CCDC68, SCO2, ICAM3, SAMSN1, PGK1, SMARCA4, ERH, PPAN-P2RY11, CCNA2, MRLN, CDC123, WDR41, DHX34, MED7, OGFOD3, KNTC1, ARHGEF26, WDCP, LAPTM4B,
ARMC1, SLC2A5, CD74, ATP5F1D, TLR2, RSAD1, SUGCT, MOCS3, POLR2E, COX11, TIMM50, STK17A, LRRC59, TM4SF1, SLC39A4, LDLR, BNC2, FAH, PANK2, IGFBP2, DDX19B, TGDS, L2HGDH, PPIP5K2, CDX4,
POLR1F, GTF2H2C, ACOT7, ALOX12, ANXA3, SPC25, NKAPD1, ETF1, GPALPP1, BFSP2, SMIM44, CCDC85B, TDP2, LAPTM5, SH2B2, RITA1, NOC2L, DLGAP3, OGFRL1, ATP5PB, CLEC7A, NSMCE4A, PRKAG2, SEC23B, GTF2H4
